Organism: Mus musculus
Source: Enrichr library RNAseq Automatic GEO Signatures Mouse
Set type: genes differentially expressed between conditions of a GEO RNA-seq study

Up-regulated or higher (250):
Slfn5, Plcg1, Nod1, Serpina3g, Bmi1, Lilrb4a, Unc13d, Steap4, Atp2b2, Il2rg, Arhgap5, Zfp318, Tcp11l2, Rps6ka6, Marcksl1, Ighv1-47, Tdrd7, Esx1, Dusp2, Serpinb6a, Csf3r, Sms, S100a8, Retreg1, Litaf,
Fgr, Relt, Tmem176b, Il4ra, Cdkn2a, Ano1, Ckb, Smo, Sort1, Gbp7, Prkch, Tnfrsf1a, Timp2, Scmh1, Pdx1, Siglece, Igf1r, Grb10, Fes, Pak1, Ccng1, Mvb12b, Man1c1, Acp5, Il1b,
Hspa2, Bmpr1a, Ighv8-5, Tmem176a, Mink1, Lrp5, Fyb1, Limd2, Hspb1, Cd14, AB124611, Nid1, Mest, Vim, Itpripl2, Fosl2, Abcg1, Rassf4, Chi3l1, Ttyh3, Kdm5b, Clec7a, Peak1, Fcer2a, Clec4d,
Ifitm2, Ier5, Niban1, Dclk2, Alox5ap, S100a9, Pip4k2a, Lrp6, Tmsb4x, 6430548M08Rik, Cd180, Bex1, Il13ra1, Rgs2, Il1r2, Luzp1, Gda, Ctsh, Dynll2, Serpini1, Pold4, Ikbke, Nucb2, Ifngr1, Slc7a8,
Cdkn1a, Tjp1, Itgax, Wfdc21, Cd52, Plbd1, Il10ra, Prtn3, Wfdc17, Lag3, Adgrl1, Glul, Mmp8, Rgs3, Pik3r3, Hp, Ms4a4c, Lcn2, Pla2g7, mt-Nd4, Mtcl2, Lcp2, Gatm, Lpp, Itgam,
Fkbp9, Phlda3, Efhd2, App, Ctnna1, Pim2, Eda2r, Id2, Clec4n, Pilra, Kif13a, Rnf130, Ncf1, Cd33, Gsr, Laptm5, Slc44a2, Mtss1, Igf2bp3, Plcb2, Fam124a, Ctsl, Cd63, Ripor2, Ptms,
Fxyd5, FUT10, Psrc1, Card11, Gpx3, Adss1, Prex1, Tcn2, Lgals3, Mpo, Hk3, Niban2, Xdh, Ttc3, Ubash3b, Btg1, Pfkfb4, Rbm38, Lsp1, Gas7, Rab32, Smim14, Camk1d, Plac8, Dnaja4,
Actn1, Ifitm3, Laptm4b, Emilin2, S100a6, Aff3, Lpcat2, Zmat3, Rxra, Cd5l, Sh3bgrl2, Ifitm1, Igsf6, Gsn, Hck, Sh3bgrl3, Socs3, Tsc22d1, Il2rb, Esr1, Pirb, Tspan32, Btla, Sh3pxd2a, Sorl1,
Wdfy3, Fpr1, Ptprj, Ptpn1, Pygl, Samd9l, Kif1b, Bst1, Satb1, Tbc1d4, Gcnt2, Serpine2, Plxnb2, Cap2, Itgb7, Fnbp1l, Spag6, Rnf144a, Scamp1, Rcn3, Pacsin1, Ryk, Ly6c2, Snn, Tspan3,
Nr1h3, Washc2, Tyrobp, Sirpa, Nfe2, Shisa8, Pkp4, C3, Sfmbt2, Ptk2, Pld4, Ei24, Dmxl2, Lgals3bp, Slfn2, Sdc3, Myo1f, Anxa2, Fcer1g, Arhgef3, Cxxc5, Trem1, Cfp, Basp1, Mmp9

Down-regulated or lower (250):
Rfc4 Plk4 Slc35e1 Zmpste24 Yars1 Cdc25b Hdlbp Kif11 Hmgb2 Zfp367 Slamf7 Ssr1 Cep57 Atp8b2 Tmed5 Tmem62 Sp3 Hmgn5 Atp6v1h Manf Tmem39a Mcm4 Rrm2 Cdc20 Nopchap1
Sgo1 Mcm6 Cdc6 Derl1 Man1b1 Lrrc59 Incenp Epcam Shcbp1 Aurka Mapk6 Dsel Septin6 Got2 Sec24d Fancb GM20390 Cenpi Tirap Mmadhc Ube2s Ptpn22 Abcb1b Sec23b Dusp22
Cd36 Snrpa1 Atad2 Prelid1 Tyms Mki67 Kansl1l Arhgap11a Top2a Cad Spcs1 Brca1 Rpn1 Copb1 Kifc1 Hmmr Mrpl37 Zcchc18 Sapcd2 Tiparp Copg1 Usp38 Tubb4b Vamp3 Eno1
Ppp3cc Ssr2 Stil Mars1 Cd24a Creld2 Hirip3 Jpt2 Cep55 Ube2j1 Atat1 B4galt1 Slc41a1 Ranbp2 Rcbtb2 Pkig Kntc1 Nudcd1 Kif18a Ufl1 Slc39a6 Rad51 Pon2 Phgdh Rexo2
Slc66a3 Cep192 Abce1 Stac2 Nploc4 Prdx4 Ppa1 Kif18b Brwd3 Rgcc Ezh2 St8sia4 Polq Birc5 Morf4l2 Vamp7 Plk1 Slc38a1 Pbrm1 Dnajc10 Edrf1 Smchd1 Prc1 Aurkb Nusap1
Haus6 Lig1 Piezo1 Tbl2 Pgam1 Lysmd3 Kif4 Arl5c Nme1 Hspa13 Itsn2 Adam19 Ptma Manea Enpp1 Eaf2 Mtdh Ccne2 Klhdc4 Arl1 Kif20b Ipmk Ube2c Slamf6 Zfp142
Reln Ncaph Lbr Ect2 Iqcb1 Mroh2a Kpna2 Tpst1 Mrpl13 Ccna2 Srp54b Gnl3 Tinf2 Alpk2 Ncapg2 Psat1 Chaf1a Capn7 Stt3a Mamdc2 Vcp Selenok Ncapg Nme2 Ikzf3
Pclaf Tmem97 Nmral1 Atp2a2 Ell2 Ssrp1 St14 Mis12 Hjurp Tpx2 Usp1 Cip2a Prdx1 Spc24 Cdc25a Rasa2 Tnfaip1 Man2a1 Bub1b Pfkp Topbp1 Kif14 Smc2 Atf6b Fen1
Nuf2 Edem1 Slc30a7 Cytip Suz12 Snx14 Nfxl1 Tars1 Nek2 Foxm1 Rbl1 Cmah Lman2 Mgat2 Ywhaq Pgk1 Cers2 Tmpo H2ax Clptm1l Sec13 Rab1a Sec61b HIST1H2AP Gapdh
Dbf4 Lax1 Lin54 Kdelr2 Pgm3 Kif5b Anapc5 Timm21 Tmed2 Shmt2 Txn1 Prmt7 Cdc45 Smc4 Sec24a Eprs1 Cdca2 Hmgb1 Cdc42se2 Cdk1 Spcs2 Tacc3 Rad21 Ncapd2 Zfp658

Set: Ezh2 Required Repression Plasmablasts GSE103126 1
Study: GSE103126
